Gene list: CPC006 SW480 6H-bi 2536-10.0
Species: Homo sapiens
Database: Enrichr library LINCS L1000 Chem Pert
Set type: genes differentially expressed after treatment with a drug or compound
Resource: https://clue.io/

Up-regulated or higher (103):
- ABHD2 (abhydrolase domain containing 2, acylglycerol lipase)
- ABR (ABR activator of RhoGEF and GTPase)
- ACOX1 (acyl-CoA oxidase 1)
- ADAMTS7 (ADAM metallopeptidase with thrombospondin type 1 motif 7)
- AKAP8L (A-kinase anchoring protein 8 like)
- AMZ2 (archaelysin family metallopeptidase 2)
- ANGEL2 (angel homolog 2)
- AP1S1 (adaptor related protein complex 1 subunit sigma 1)
- APMAP (adipocyte plasma membrane associated protein)
- ARHGAP11A (Rho GTPase activating protein 11A)
- ARRB2 (arrestin beta 2)
- ATAD2 (ATPase family AAA domain containing 2)
- ATG3 (autophagy related 3)
- ATRX (ATRX chromatin remodeler)
- ATXN2L (ataxin 2 like)
- AURKA (aurora kinase A)
- B9D2 (B9 domain containing 2)
- BCLAF1 (BCL2 associated transcription factor 1)
- BTF3P11 (basic transcription factor 3 pseudogene 11)
- C11orf71 (chromosome 11 open reading frame 71)
- CA12 (carbonic anhydrase 12)
- CACNA1D (calcium voltage-gated channel subunit alpha1 D)
- CACNB1 (calcium voltage-gated channel auxiliary subunit beta 1)
- CACTIN (cactin, spliceosome C complex subunit)
- CCDC59 (coiled-coil domain containing 59)
- CD7 (CD7 molecule)
- CDKL3 (cyclin dependent kinase like 3)
- CEACAM5 (CEA cell adhesion molecule 5)
- CHRDL1 (chordin like 1)
- CIZ1 (CDKN1A interacting zinc finger protein 1)
- CLCN7 (Cl-/H+ antiporter 7)
- CLEC16A (C-type lectin domain containing 16A)
- CRISP1 (cysteine rich secretory protein 1)
- CTRB2 (chymotrypsinogen B2)
- CTSS (cathepsin S)
- CTSZ (cathepsin Z)
- DDX52 (DExD-box helicase 52)
- DECR2 (2,4-dienoyl-CoA reductase 2)
- DENR (density regulated re-initiation and release factor)
- DHRS12 (dehydrogenase/reductase 12)
- DNAH3 (dynein axonemal heavy chain 3)
- DNASE1L2 (deoxyribonuclease 1 like 2)
- DPT (dermatopontin)
- DSG2 (desmoglein 2)
- DZIP1 (DAZ interacting zinc finger protein 1)
- ENTREP3 (endosomal transmembrane epsin interactor 3)
- EP400 (E1A binding protein p400)
- ESR1 (estrogen receptor 1)
- FN1 (fibronectin 1)
- GOLGA1 (golgin A1)
- GPD2 (glycerol-3-phosphate dehydrogenase 2)
- GRIK1 (glutamate ionotropic receptor kainate type subunit 1)
- HNRNPA3 (heterogeneous nuclear ribonucleoprotein A3)
- IFT122 (intraflagellar transport 122)
- IFT81 (intraflagellar transport 81)
- IGFBP1 (insulin like growth factor binding protein 1)
- IL16 (interleukin 16)
- ISG20 (interferon stimulated exonuclease gene 20)
- JMJD7 (jumonji domain containing 7)
- JUN (Jun proto-oncogene, AP-1 transcription factor subunit)
- KCNH6 (potassium voltage-gated channel subfamily H member 6)
- KDELR3 (KDEL endoplasmic reticulum protein retention receptor 3)
- KDM6A (lysine demethylase 6A)
- LINC03124 (long independently transcribed non-coding RNA 3124)
- MEAK7 (MTOR associated protein MEAK7)
- NAXD (NAD(P)HX dehydratase)
- NCKAP1 (NCK associated protein 1)
- NOTCH1 (notch receptor 1)
- NPHP4 (nephrocystin 4)
- NPHS1 (NPHS1 adhesion molecule, nephrin)
- NPRL3 (NPR3 like, GATOR1 complex subunit)
- NR0B1 (nuclear receptor subfamily 0 group B member 1)
- NR0B2 (nuclear receptor subfamily 0 group B member 2)
- NR4A2 (nuclear receptor subfamily 4 group A member 2)
- OGFRL1 (opioid growth factor receptor like 1)
- OLFML2B (olfactomedin like 2B)
- PADI3 (peptidyl arginine deiminase 3)
- PARD3 (par-3 family cell polarity regulator)
- PHGDH (phosphoglycerate dehydrogenase)
- PLPBP (pyridoxal phosphate binding protein)
- PPP1R3A (protein phosphatase 1 regulatory subunit 3A)
- PRKCQ (protein kinase C theta)
- PRKX (protein kinase cAMP-dependent X-linked catalytic subunit)
- PROM1 (prominin 1)
- PTMA (prothymosin alpha)
- PUM3 (pumilio RNA binding family member 3)
- PYCR3 (pyrroline-5-carboxylate reductase 3)
- RAB11B (RAB11B, member RAS oncogene family)
- RAB3GAP1 (RAB3 GTPase activating protein catalytic subunit 1)
- RAB3GAP2 (RAB3 GTPase activating non-catalytic protein subunit 2)
- RENBP (renin binding protein)
- RETREG2 (reticulophagy regulator family member 2)
- RRP1B (ribosomal RNA processing 1B)
- TCF3 (transcription factor 3)
- TLCD3A (TLC domain containing 3A)
- TLK1 (tousled like kinase 1)
- TMEM156 (transmembrane protein 156)
- VWA7 (von Willebrand factor A domain containing 7)
- ZNF783 (zinc finger protein 783)
- ZNF79 (zinc finger protein 79)
- ZNHIT2 (zinc finger HIT-type containing 2)
- ZNHIT3 (zinc finger HIT-type containing 3)
- ZNHIT6 (zinc finger HIT-type containing 6)

Down-regulated or lower (56):
- AAK1 (AP2 associated kinase 1)
- ABCA5 (ATP binding cassette subfamily A member 5)
- ABCA6 (ATP binding cassette subfamily A member 6)
- AKR7A3 (aldo-keto reductase family 7 member A3)
- ALDH6A1 (aldehyde dehydrogenase 6 family member A1)
- AMD1 (adenosylmethionine decarboxylase 1)
- AOX1 (aldehyde oxidase 1)
- ARHGAP33 (Rho GTPase activating protein 33)
- ATRAID (all-trans retinoic acid induced differentiation factor)
- BAG3 (BAG cochaperone 3)
- BAHCC1 (BAH domain and coiled-coil containing 1)
- BMAL1 (basic helix-loop-helix ARNT like 1)
- CALM1 (calmodulin 1)
- CASP3 (caspase 3)
- CBR3 (carbonyl reductase 3)
- CD4 (CD4 molecule)
- CDK1 (cyclin dependent kinase 1)
- CDK10 (cyclin dependent kinase 10)
- CDKN1C (cyclin dependent kinase inhibitor 1C)
- CLDN3 (claudin 3)
- CLEC7A (C-type lectin domain containing 7A)
- CNDP2 (carnosine dipeptidase 2)
- CTTN (cortactin)
- CUL9 (cullin 9)
- DDX5 (DEAD-box helicase 5)
- DENND3 (DENN domain containing 3)
- DEPDC1 (DEP domain containing 1)
- DNTTIP2 (deoxynucleotidyltransferase terminal interacting protein 2)
- DPY19L2P2 (DPY19L2 pseudogene 2)
- ECEL1 (endothelin converting enzyme like 1)
- EIF4B (eukaryotic translation initiation factor 4B)
- EML3 (EMAP like 3)
- EPHA3 (EPH receptor A3)
- FZD7 (frizzled class receptor 7)
- GABRR2 (gamma-aminobutyric acid type A receptor subunit rho2)
- GAPDH (glyceraldehyde-3-phosphate dehydrogenase)
- GDPD5 (glycerophosphodiester phosphodiesterase domain containing 5)
- HBB (hemoglobin subunit beta)
- HLA-DRA (major histocompatibility complex, class II, DR alpha)
- HTR2C (5-hydroxytryptamine receptor 2C)
- ITCH (itchy E3 ubiquitin protein ligase)
- JMJD6 (jumonji domain containing 6, arginine demethylase and lysine hydroxylase)
- LAG3 (lymphocyte activating 3)
- LIMCH1 (LIM and calponin homology domains 1)
- LOC100170939
- LRP10 (LDL receptor related protein 10)
- METTL4 (methyltransferase 4, N6-adenosine)
- MTCL1 (microtubule crosslinking factor 1)
- NUSAP1 (nucleolar and spindle associated protein 1)
- PLEKHH3 (pleckstrin homology, MyTH4 and FERM domain containing H3)
- PRR15L (proline rich 15 like)
- STX1A (syntaxin 1A)
- TCERG1 (transcription elongation regulator 1)
- TIMM9 (translocase of inner mitochondrial membrane 9)
- USP14 (ubiquitin specific peptidase 14)
- VCAN (versican)
